Gene set: Minodronic acid_Panc 03.27
Species: Homo sapiens
Database: Harmonizome dataset Tahoe Therapeutics Tahoe 100M Perturbation Atlas
Description: Minodronic acid perturbation in Panc 03.27 cell line (Tahoe Therapeutics)
Set type: drug perturbation
Association: gene-drug perturbation associations by differential expression of gene following drug perturbation
Measurement: gene expression by RNA-seq

Increased expression (100):
- LAMB3 (laminin subunit beta 3)
- HSPA5 (heat shock protein family A (Hsp70) member 5)
- TMSB4X (thymosin beta 4 X-linked)
- ABTB2 (ankyrin repeat and BTB domain containing 2)
- SQSTM1 (sequestosome 1)
- AHNAK (AHNAK nucleoprotein)
- SMAD3 (SMAD family member 3)
- MACF1 (microtubule actin crosslinking factor 1)
- PABPC1 (poly(A) binding protein cytoplasmic 1)
- TRIO (trio Rho guanine nucleotide exchange factor)
- MYH9 (myosin heavy chain 9)
- RUNX1 (RUNX family transcription factor 1)
- PARP14 (poly(ADP-ribose) polymerase family member 14)
- NAV2 (neuron navigator 2)
- PLEC (plectin)
- KRT8 (keratin 8)
- CANX (calnexin)
- EZR (ezrin)
- RNF213 (ring finger protein 213)
- KDM3A (lysine demethylase 3A)
- FNDC3B (fibronectin type III domain containing 3B)
- HSP90AB1 (heat shock protein 90 alpha family class B member 1)
- TPT1 (tumor protein, translationally-controlled 1)
- HSP90B1 (heat shock protein 90 beta family member 1)
- KRT18 (keratin 18)
- DDX5 (DEAD-box helicase 5)
- AFAP1 (actin filament associated protein 1)
- SPTBN1 (spectrin beta, non-erythrocytic 1)
- APP (amyloid beta precursor protein)
- STAT1 (signal transducer and activator of transcription 1)
- MAP4K4 (mitogen-activated protein kinase kinase kinase kinase 4)
- OGA (O-GlcNAcase)
- AGAP1 (ArfGAP with GTPase domain, ankyrin repeat and PH domain 1)
- TPM4 (tropomyosin 4)
- AFDN (afadin, adherens junction formation factor)
- HNRNPA2B1 (heterogeneous nuclear ribonucleoprotein A2/B1)
- SDC4 (syndecan 4)
- DSPP (dentin sialophosphoprotein)
- CTNND1 (catenin delta 1)
- EFNA5 (ephrin A5)
- ITGB1 (integrin subunit beta 1)
- YWHAZ (tyrosine 3-monooxygenase/tryptophan 5-monooxygenase activation protein zeta)
- SAMD12 (sterile alpha motif domain containing 12)
- LAMC2 (laminin subunit gamma 2)
- HLA-B (major histocompatibility complex, class I, B)
- NRIP1 (nuclear receptor interacting protein 1)
- ATP1B1 (ATPase Na+/K+ transporting subunit beta 1)
- HNRNPU (heterogeneous nuclear ribonucleoprotein U)
- APLP2 (amyloid beta precursor like protein 2)
- INTS6 (integrator complex subunit 6)
- ERRFI1 (ERBB receptor feedback inhibitor 1)
- LPP (LIM domain containing preferred translocation partner in lipoma)
- DYNC1H1 (dynein cytoplasmic 1 heavy chain 1)
- ARHGAP5 (Rho GTPase activating protein 5)
- SPATS2L (spermatogenesis associated serine rich 2 like)
- NAP1L1 (nucleosome assembly protein 1 like 1)
- CALM2 (calmodulin 2)
- HSP90AA1 (heat shock protein 90 alpha family class A member 1)
- EEF1A1 (eukaryotic translation elongation factor 1 alpha 1)
- SPTAN1 (spectrin alpha, non-erythrocytic 1)
- IMMP2L (inner mitochondrial membrane peptidase subunit 2)
- ZFAND3 (zinc finger AN1-type containing 3)
- SLMAP (sarcolemma associated protein)
- ANKRD10 (ankyrin repeat domain 10)
- EIF4A2 (eukaryotic translation initiation factor 4A2)
- PRELID2 (PRELI domain containing 2)
- NPM1 (nucleophosmin 1)
- SKAP2 (src kinase associated phosphoprotein 2)
- PARD3 (par-3 family cell polarity regulator)
- JMJD1C (jumonji domain containing 1C)
- ZNF292 (zinc finger protein 292)
- PARP4 (poly(ADP-ribose) polymerase family member 4)
- FOXO3 (forkhead box O3)
- ARHGAP26 (Rho GTPase activating protein 26)
- PLOD2 (procollagen-lysine,2-oxoglutarate 5-dioxygenase 2)
- USP9X (ubiquitin specific peptidase 9 X-linked)
- SHB (SH2 domain containing adaptor protein B)
- KIAA1671 (KIAA1671)
- SP100 (SP100 nuclear body protein)
- SVIL (supervillin)
- NAMPT (nicotinamide phosphoribosyltransferase)
- ANXA2 (annexin A2)
- SIPA1L1 (signal induced proliferation associated 1 like 1)
- PTMA (prothymosin alpha)
- SEPTIN9 (septin 9)
- BZW1 (basic leucine zipper and W2 domains 1)
- TNIP1 (TNFAIP3 interacting protein 1)
- B4GALT5 (beta-1,4-galactosyltransferase 5)
- MTAP (methylthioadenosine phosphorylase)
- HIF1A (hypoxia inducible factor 1 subunit alpha)
- SLCO3A1 (solute carrier organic anion transporter family member 3A1)
- CTNNA1 (catenin alpha 1)
- FUT8 (fucosyltransferase 8)
- KPNB1 (karyopherin subunit beta 1)
- RBM39 (RNA binding motif protein 39)
- EEF2 (eukaryotic translation elongation factor 2)
- KRT17 (keratin 17)
- GBE1 (1,4-alpha-glucan branching enzyme 1)
- TXNIP (thioredoxin interacting protein)
- STAT3 (signal transducer and activator of transcription 3)

Decreased expression (100):
GAPDH, POTEF, HMGA1, FTH1, MT2A, MUC4, RASAL2, EGR1, TMSB10, CLDN4, PPDPF, IGFBP3, VMP1, RPS13, IFI27, CCNL1, RPL35A, FTL, LAMA4, RPS14, RPS8, WWC1, IFITM3, PDLIM5, RPS6,
TGM2, SERPINB1, C6orf132, P4HB, LAMA5, RBMS2, LMO7, RPS29, PHLDB2, HERC4, UGCG, AKAP9, SACK1A, LATS2, PCBP2, DLC1, PICALM, RPL21, PFN1, TAPBP, LOC102724023, OSMR, ENO2, PCDH1, RPS23,
AREG, RPL36, SEMA3A, PLPP6, ZCCHC7, RPS12, RPL28, MYO1E, SLC20A2, JUP, WFDC2, KIF2A, TNFRSF21, SEC31A, BCL2L1, ITGBL1, ERBIN, RPL31, S100A11, MT1X, S100A10, LY6E, MAL2, IL1RAP, SERPINA1,
PLP2, RCOR1, RPS19, ASTN2, TMEM259, PRRG1, DIAPH1, SRSF11, RPS17, BAG6, RAP2B, BTBD10, RPL27, PNN, ISG15, PPP1R13L, LGALS3BP, ZNF644, MAP2K4, FNBP4, RPS11, PERP, ANXA3, UQCRB, KLK10
